Set: Adenine_NCI-H1792
Species: Homo sapiens
Database: Harmonizome dataset Tahoe Therapeutics Tahoe 100M Perturbation Atlas
Description: Adenine perturbation in NCI-H1792 cell line (Tahoe Therapeutics)
Set type: drug perturbation
Association: gene-drug perturbation associations by differential expression of gene following drug perturbation
Measurement: gene expression by RNA-seq

Increased expression (100):
SMAD3, SIPA1L1, HSP90B1, SOD2, HIVEP2, CD44, TGM2, GPRC5A, ABTB2, AKAP12, MYC, NAMPT, FTH1, NAV2, PPFIBP1, EEF2, FNDC3B, HIPK2, CD55, PABPC1, BASP1, DCBLD2, MYH9, VEGFA, EPS8,
MAP4K4, HNRNPA1, LOXL2, ZBTB38, P4HB, FLNB, PCBP2, CANX, OS9, EEF1A1, MAML2, SHB, TRIO, GRB10, SRRM2, GAREM1, ENO1, SEPTIN9, KDM2A, LHFPL2, ITGB1, RFFL, SYAP1, ZC3H12C, APLP2,
MEIS1, TOP1, ADAMTS14, RHCG, ADD3, STK38L, TNIP1, ATXN1, ANGPTL4, TBL1XR1, HUWE1, XPO1, ELL2, PMEPA1, TFPI, KSR1, HMGA2, NHS, NEDD4, HSP90AB1, SH3KBP1, SAMD4A, ECE1, DOCK4, MYO10,
DHRS3, MSN, LMAN1, LAMC1, FAM107B, VMP1, CDH2, SFTPA2, P4HA1, TBC1D5, PELI1, PJA2, BHLHE40, HIF1A, KYNU, BACE2, RAB8B, FANCL, PFKP, HELZ, PTPN14, MAFK, POTEF, WWTR1, ANXA2

Decreased expression (100):
- PDE4D (phosphodiesterase 4D)
- SDK1 (sidekick cell adhesion molecule 1)
- ITPR1 (inositol 1,4,5-trisphosphate receptor type 1)
- CDH13 (cadherin 13)
- DPYD (dihydropyrimidine dehydrogenase)
- PSD3 (pleckstrin and Sec7 domain containing 3)
- CAMK1D (calcium/calmodulin dependent protein kinase ID)
- RABGEF1 (RAB guanine nucleotide exchange factor 1)
- NRG1 (neuregulin 1)
- FN1 (fibronectin 1)
- GPC6 (glypican 6)
- APBB2 (amyloid beta precursor protein binding family B member 2)
- TMSB10 (thymosin beta 10)
- MTSS1 (MTSS I-BAR domain containing 1)
- AGAP1 (ArfGAP with GTPase domain, ankyrin repeat and PH domain 1)
- STC1 (stanniocalcin 1)
- MEF2A (myocyte enhancer factor 2A)
- GLCCI1 (glucocorticoid induced 1)
- CXCL8 (C-X-C motif chemokine ligand 8)
- USP34 (ubiquitin specific peptidase 34)
- RAI14 (retinoic acid induced 14)
- TAS2R14 (taste 2 receptor member 14)
- PTPN12 (protein tyrosine phosphatase non-receptor type 12)
- TPT1 (tumor protein, translationally-controlled 1)
- ADAMTS6 (ADAM metallopeptidase with thrombospondin type 1 motif 6)
- ZNF804A (zinc finger protein 804A)
- TFPI2 (tissue factor pathway inhibitor 2)
- PITPNC1 (phosphatidylinositol transfer protein cytoplasmic 1)
- CFAP20DC (CFAP20 domain containing)
- CDK14 (cyclin dependent kinase 14)
- RAB1A (RAB1A, member RAS oncogene family)
- TIMP1 (TIMP metallopeptidase inhibitor 1)
- ANK3 (ankyrin 3)
- MSRB3 (methionine sulfoxide reductase B3)
- IL1B (interleukin 1 beta)
- DIAPH2 (diaphanous related formin 2)
- MAGI2 (membrane associated guanylate kinase, WW and PDZ domain containing 2)
- LRRFIP1 (LRR binding FLII interacting protein 1)
- TRPS1 (transcriptional repressor GATA binding 1)
- PRRX1 (paired related homeobox 1)
- STXBP5 (syntaxin binding protein 5)
- DTNA (dystrobrevin alpha)
- CUX1 (cut like homeobox 1)
- OSMR (oncostatin M receptor)
- NLK (nemo like kinase)
- CLMP (CXADR like cell adhesion molecule)
- TMTC1 (transmembrane O-mannosyltransferase targeting cadherins 1)
- CCDC91 (coiled-coil domain containing 91)
- ZSWIM6 (zinc finger SWIM-type containing 6)
- JARID2 (jumonji and AT-rich interaction domain containing 2)
- ITGBL1 (integrin subunit beta like 1)
- OXR1 (oxidation resistance 1)
- TMEM165 (transmembrane protein 165)
- SUPT3H (SPT3 homolog, SAGA and STAGA complex component)
- ASAP1 (ArfGAP with SH3 domain, ankyrin repeat and PH domain 1)
- TBC1D22A (TBC1 domain family member 22A)
- AKAP13 (A-kinase anchoring protein 13)
- SLC41A2 (solute carrier family 41 member 2)
- UBE2E2 (ubiquitin conjugating enzyme E2 E2)
- EFCAB13 (EF-hand calcium binding domain 13)
- SCD (stearoyl-CoA desaturase)
- SYT1 (synaptotagmin 1)
- RPS6KA3 (ribosomal protein S6 kinase A3)
- RALY (RALY heterogeneous nuclear ribonucleoprotein)
- MECOM (MDS1 and EVI1 complex locus)
- SLC5A3 (solute carrier family 5 member 3)
- CMIP (c-Maf inducing protein)
- CEMIP (cell migration inducing hyaluronidase 1)
- PYGL (glycogen phosphorylase L)
- NAV3 (neuron navigator 3)
- NUMB (NUMB endocytic adaptor protein)
- RASSF8 (Ras association domain family member 8)
- PRSS23 (serine protease 23)
- BTBD9 (BTB domain containing 9)
- S100A6 (S100 calcium binding protein A6)
- LRMDA (leucine rich melanocyte differentiation associated)
- PLCB1 (phospholipase C beta 1)
- SLC44A5 (solute carrier family 44 member 5)
- ABCA9 (ATP binding cassette subfamily A member 9)
- ZFYVE28 (zinc finger FYVE-type containing 28)
- RBM39 (RNA binding motif protein 39)
- IFI6 (interferon alpha inducible protein 6)
- CYP1B1 (cytochrome P450 family 1 subfamily B member 1)
- PRR16 (proline rich 16)
- ABCA6 (ATP binding cassette subfamily A member 6)
- DDIT3 (DNA damage inducible transcript 3)
- ENOSF1 (enolase superfamily member 1)
- SEMA3A (semaphorin 3A)
- SOX4 (SRY-box transcription factor 4)
- RBPJ (recombination signal binding protein for immunoglobulin kappa J region)
- DIP2C (DIP2 acetate--CoA ligase C (putative))
- RAB7A (RAB7A, member RAS oncogene family)
- ASH1L (ASH1 like histone lysine methyltransferase)
- PLAT (plasminogen activator, tissue type)
- THBD (thrombomodulin)
- FUT8 (fucosyltransferase 8)
- ATG7 (autophagy related 7)
- BMPR2 (bone morphogenetic protein receptor type 2)
- SNX9 (sorting nexin 9)
- IFI16 (interferon gamma inducible protein 16)
